Pepstatin
Homo sapiens, Enrichr library LINCS L1000 Chem Pert Consensus Sigs

Set type: genes differentially expressed after treatment with a drug or compound
Resource: https://maayanlab.cloud/sigcom-lincs/#/Download

Up-regulated or higher (244):
GNG10, EHBP1, TUBB4B, CD14, EXOC7, SLCO2B1, C3, FABP7, GFAP, CA12, IFITM1, RXRA, MEIS2, GPM6A, LTF, CCR2, ADAMDEC1, JMJD6, HPGD, HOPX, ETHE1, MUC5B, MEX3D, KCNMB1, TGFBR2,
CLPTM1, CSF1R, TNC, PDHX, CNR1, KDELR1, TOP2A, TNFRSF21, COL3A1, CDC42EP3, FZD2, LPCAT1, RHOA, DHX29, ST6GAL1, AQP3, SLC2A5, SLC16A1, CYFIP1, RNASE2, ACTB, HPGDS, ACTC1, ATP11B, MYBPC1,
SOX11, PSMD3, BIN1, GNLY, MBOAT7, IRF8, STAC, WEE1, ENPP2, IL32, SH3GLB2, CHI3L2, PIGR, MARCKS, PIN1, SOCS1, ANGPT1, DMPK, MAP7, PRDX1, RFTN1, DEFB4A, CHGB, MAPKAPK2, PRUNE2,
NUSAP1, SLAMF1, RRM1, PTPN7, CH25H, FBXO46, MRPS2, SLC1A3, ALOX5AP, TNFSF10, TUBB2A, TPX2, PAX5, EFEMP1, A2M, AQP4, CD79A, PGC, ELP1, RAD23B, CSF1, RASGRP1, RRAS2, CHRNA1, PDE4D,
KCNN4, NPEPL1, HACD1, EIF4G1, TLK2, GPR37, LMO4, ITGB2, CD59, TUBB3, C1S, IL2RB, RBFOX2, OSBPL10, NNT, RNF167, ANKRD10, MCM3, CX3CR1, PLAGL2, UQCRFS1, DIPK1A, RBPJ, CP, PMP22,
CD27, PCLAF, S100A9, EVL, PIM1, CKB, ATP6V0E2, DLGAP5, DPYD, GBP1, HNMT, ACTA1, DRAM1, CAPNS1, LMO3, PFN2, ERBB2, MKNK1, PTTG1, PDLIM3, PEG10, MEIS1, PPP1CC, PKM, PRKCD,
BASP1, CEACAM1, EZH2, HSPB8, AHCYL2, STAP1, RHOH, TNFAIP2, CNN3, CHST2, MEST, KIF20A, YWHAH, COLEC12, ELF5, AGT, GSTA4, GPATCH8, CASC3, HSPA8, TMEM176B, SEMA4C, CNTNAP2, LAMA4, SFTPB,
ELL2, PRC1, F3, AIM2, SUCLG2, C1QA, IFITM3, ENC1, CCNB2, UBE3C, CTSH, COL4A6, MMP7, ARHGAP44, TMEM158, CHI3L1, NRGN, KRT7, ORC1, DUSP2, SFTPA2, LIF, MCM2, TFEB, LGALS8,
KANK1, S100A7, CST3, HLX, NFATC3, NT5DC2, GABRP, TTN, BPIFA1, KHSRP, TGM2, SERPINB3, GIPC1, MAP3K8, GRIA2, CDK2AP1, TGFB1, MYL1, IFITM2, CDK5R1, CDK19, TMPRSS2, KRT16, PRF1, TCTA,
AKR1B10, PGAM1, CDC20, CXCL13, GJA1, DST, SELENOP, ANOS1, SKP2, CKAP4, UBE2S, ADORA2B, LMNB2, SPTSSA, CD8A, SFTPD, SACM1L, POU2AF1, COL4A5

Down-regulated or lower (243):
ACAT2, ACKR1, ACKR3, ACP5, ACVR1, ADD3, ADGRL4, ADIPOQ, ADIRF, AIMP2, ALB, ALCAM, ALDOB, ALG5, ANO1, ANXA1, ANXA3, AOX1, APOLD1, AREG, ARG2, ARHGAP29, ARHGEF40, ARMCX1, ARNT2,
ASAP2, ATF3, ATIC, ATP1B3, ATP2A3, ATP6V0B, ATP8B1, BANP, BHLHE41, CAV1, CAV2, CBR3, CCNH, CD40, CEP57, CFD, CHMP4A, CIDEA, CLGN, COL10A1, COMP, CPT1A, CRIP1, CRISPLD2, CRP,
CTBP2, CTSO, CXADR, CXCL2, CYCS, DACH1, DACT1, DCXR, DDIT3, DDIT4, DDX21, DDX42, DECR1, DEFB1, DHRS2, DIAPH2, DNAJB4, DPT, EBP, EFCAB11, EIF5A, ELF1, ELOVL6, ENPP4, EPCAM,
ERAP1, ERG, ESR1, F2RL1, FABP4, FBXW12, FDFT1, FHL1, FKBP14, FLT3, FZD10, G0S2, GAS6, GCA, GFRA1, GLA, GNG11, GPM6B, GPX7, GRAMD1C, GREM1, GSTM3, GTF3A, HAL, HAUS2,
HMG20B, HMOX1, HOXC6, HSD11B1, ICAM2, IFI27, IMPACT, INHBA, INSIG1, ISOC1, ISYNA1, JADE3, KCNJ16, KLF2, KLF6, L1TD1, LAGE3, LEPR, LMO2, LSM5, LY75, LYZ, MAGEA1, MAGEA12, MAGEA3,
MAGEA6, MAGED2, MAP1LC3B, MCAM, MGLL, MGMT, MLF1, MMP19, MPO, MSLN, MT1E, MT1F, MT1H, MT1HL1, MT1M, MT1X, MTF2, MUC16, MUC5AC, MYB, MYL9, MYO1B, N4BP2L2, NANOG, NFU1,
NMRK1, NOTCH2NLA, NPTX2, NPY1R, NSDHL, NTRK2, NUP93, OAT, OLFM4, OSBPL8, PCK1, PCK2, PDCD4, PDE1A, PDE2A, PDGFA, PDGFC, PDLIM4, PDZK1, PEX11A, PIBF1, PIGP, PIR, PJA1, PLAAT3,
PLGRKT, PPCS, PRKAR2B, PROM1, PRSS3, PTEN, RAB11FIP1, RAB21, RAP1B, RAP1GAP2, RASA4, RBM47, RBP1, RGS1, RNF13, RPS26, RPS27L, RRAGD, RXYLT1, SARAF, SCG5, SCUBE2, SDCBP, SELE, SERINC5,
SGK1, SH3BGRL3, SKAP2, SLC30A1, SLC35E3, SLC39A4, SPARC, SPINT2, STC2, STEAP1, STK10, STX7, SYBU, TAX1BP1, TBPL1, TCF7, TFF1, TFPI2, TGFA, THBS1, TIMM17B, TM4SF4, TM9SF2, TMEM50B, TMT1A,
TOB1, TP53, TSNAX, TSPAN13, TUBA1A, TWIST1, TYRP1, UBE2B, UGT2B28, UPP1, UTP14A, WIPI1, XPNPEP1, ZBTB10, ZNF160, ZNF165, ZNF423, ZNF721
